FZD6 knockdown 96h PC3
Homo sapiens, Enrichr library L1000 Kinase and GPCR Perturbations

Set type: genes differentially expressed after knockdown, knockout, mutation or overexpression of the named gene
Resource: https://clue.io/

Up-regulated or higher (300):
SNX13, CDA, TSPAN2, ALCAM, ACVRL1, FARP2, NCDN, P2RY4, GPR63, HECW1, KSR1, FRMD4B, RTCA, OR2J3, ACTA2, ARHGEF38, FGFR2, TUT4, PDE6A, ASCL2, MAGEL2, FLJ20712, NPY4R, FFAR3, MARK3,
B3GALT5, KDM6B, SPATA1, RAP2A, SWAP70, SEC14L5, BLNK, TRIM10, PIK3C3, DIAPH2-AS1, PRDM10, H1-10, PCDHA6, LOC100287483, SLC6A5, TEP1, DNAJB2, PARK7, APBB2, LINC01587, HYOU1, H2AC14, FHL5, SMG7-AS1, IGF2R,
CCDC7, FLJ11292, GRINA, MAST1, KLHL18, KNL1, FZD8, DELEC1, SPICE1, SUGP1, HRC, TTC22, SSTR4, PRRG3, DOK3, EFL1, FLJ42627, RRS1, IRF5, FOXL1, RFPL3, ZIM2, MIR622, SUV39H2, AP4E1,
ADPRH, NSUN7, FBXO46, PHGDH, S1PR5, KIAA1654, DAB1, STX8, WNT16, CHRNB4, MARF1, BFSP2, ENTREP2, SPOCK3, PYHIN1, PIK3CD, WDR25, SCAMP5, ANP32A-IT1, RALGPS2, PRR15L, NAG18, PIAS1, SPATA31F2P, MYOZ3,
SLC9A3, CALY, FOXJ3, ASB4, PCDH11X, HBBP1, RECQL5, ADRA1B, PPIAL4A, NPY6RP, SOX12, AP5S1, LOC100287387, GJB3, LARP6, PPP4R4, WNT1, TRIM2, RPL10, TRIM46, PSORS1C1, IDH3G, TIMM8A, DOC2B, SCN11A,
MRPL41, NOP14-AS1, HTR4, CDK17, TMEM151B, EFCAB14, HSBP1, LRRC31, PLSCR2, H2BC14, PATJ, RBMXL2, FBP1, CHTOP, RAD54B, GABRR1, EPHA3, ROGDI, DLGAP2, CZIB, GDNF, CABP1, TEAD4, MAGEB4, CHAT,
TRANK1, CCAR2, TRIM13, TTF1, MTNR1A, B3GALT2, SLC75A1, CALCOCO1, OR10H2, FLJ13224, CTAGE11P, CDH9, CYP2C18, TEF, ADO, TJAP1, KIR3DL1, PCDHA9, KIR2DL1, UBE2J1, ADAMTS1, PCDHGB6, GON4L, DTX3, CTBP2,
CMKLR2, VHL, ITIH2, GDPD2, FBXW11, MTRF1L, CABP2, GPR3, IL37, DNALI1, H3C12, AKAP5, ELAVL2, DRC11, SAYSD1, CCDC87, ADAM3A, MAGIX, KIF5A, BTG2, OR11A1, AQP7, FAM135A, PDE12, APOC2,
AGER, H3C8, C1orf159, GLRA1, NRIP2, GPR137, ZXDB, BCORL1, HNRNPA3P1, BTF3P11, TOX4, ADK, GCKR, GAD2, AMELX, GRM5, LOC57399, HCRTR2, NOP14, ATAD5, TRMT44, BCL2A1, FETUB, TMEM144, IFT140,
SPAG8, NCS1, DSCR4, SERTAD2, WDR5B, AZIN1, SPAM1, ATG5, TEX15, PCDHGA1, CDC14A, KIR2DL4, SLC7A10, PRDM12, DAGLA, CDKN1B, SOCS2, SERBP1, LOC51145, SIRT3, PRG3, MBTD1, CEACAM6, HOXA5, PDP1,
PDHA1, BRF1, EPM2A, PLCH1, NR5A1, CYLC2, ABTB2, ASH1L, LINC00652, EPB41L5, TMEM158, BET1L, KCNJ4, FOXF2, DNM2, BRSK2, CHD5, IMP4, SMARCC1, LHCGR, KIR2DL3, PBXIP1, BCO1, BTRC, SCUBE3,
OR2J2, LPAL2, TAS2R8, URB1, GSTA3, MAPK9, HSF1, XRCC1, DNAI1, PPEF2, OR2C1, HCN4, IFNGR2, TACR1, SP3P, LRRC23, AVPR1A, ELOA2, EPOR, LARP7, ABL1, CPLANE2, IGKV1-5, CEACAM21, GBX1

Down-regulated or lower (300):
A4GALT, AAK1, ABCB8, ABCE1, ABI3BP, ADCK2, ADPGK, AGFG2, AMELY, ANGEL2, ANKRD7, AOC4P, APEX1, ARAF, ARFRP1, ARHGAP28, ARIH2, ARL1, ARL4D, ARMCX4, ARPIN, ART4, ARTN, ATF7, ATP13A1,
ATR, AZGP1P1, B4GALT4, BMI1, BORCS8, BTBD3, C6orf47, CAPN15, CCDC82, CCNB2, CD300C, CD40LG, CD8B, CD96, CDC45, CDK5, CDR2, CEP85, CES1P1, CHRNA2, CHST8, CLK4, COL6A1, COPB2, CPLX2,
CS, CT62, CYB561, CYTH1, CYTH3, DBR1, DCAKD, DENND5A, DNAJC11, DNTTIP2, DRD4, DYRK1B, EEF1A1, EGFL7, EMP3, ENTPD2, ERICH1, ESPN, ESS2, FAAH, FASLG, FBRS, FHL3, FKBP6, FLRT1,
FNBP4, FOXE1, FOXI1, FTL, FUT7, GEMIN4, GFRA3, GJD2, GNAT3, GPATCH1, GPATCH4, GPR45, GPR50, GPX3, GREB1L, GRIK1, GRIP2, GRM1, GTF3C4, HACD3, HCG4B, HMGXB3, IDI2-AS1, IFNA6, IFT88,
IKZF1, IMPG2, INSL6, ITPK1, KCNAB3, KCNC2, KCNQ4, KDM4D, KEL, KIDINS220, KLHDC3, KLHL1, KLK15, KRT85, KYAT1, LBR, LHX5, LINC00474, LMTK2, LRRC41, LRRC8B, LTN1, LYRM1, MAK16, MAP7D3,
MAPK1IP1L, MAPK8IP2, MARCHF7, MCM3, METTL17, METTL8, MFAP3, MFN1, MIIP, MINDY1, MLL4, MON2, MSH6, MTHFD1, MYD88, NAA80, NAALAD2, NAPA, NELFA, NEU1, NIN, NISCH, NNT, NOL4, NOS3,
NOX5, NPEPPS, NPR2, NQO2, NR0B1, NRF1, NSUN3, NUP85, NXT2, OCRL, OPA1, OR3A3, OR7A17, OTUD3, OXA1L, PAICS, PAK1, PAPOLG, PARP2, PCYT1A, PDIA5, PDLIM4, PHF8, PIAS2, PIDD1,
PIGA, PIP4K2B, PLA2G15, PLA2G3, PLA2G6, PLAC4, PLEKHH3, PLOD1, POLDIP2, POLR2B, POU2F2, POU3F4, POU6F1, PPP2R3C, PRAME, PRDM16, PRKCQ, PRM2, PROS1, PRPF4, PUF60, PWP1, RAB28, RAD23A, RAD51D,
RAE1, RAPGEF1, RARA, RASSF1, RBM14, RBM26, RCAN3, RGS10, RHEB, RIC8B, RNF10, RNF126P1, RNF216, RNF8, RPA1, RPA3, RPL21, RPL23A, RPL23AP53, RPLP0, RPS27, RSAD1, RUNX2, SCAMP4, SCARA3,
SCGB1D1, SCML2, SEC61A1, SELENOW, SETD3, SFMBT1, SH2B1, SH3BGR, SH3GL1, SIN3B, SIPA1, SLC18A3, SLC25A17, SLC33A1, SLC39A9, SLC7A6, SMG6, SNCB, SNRNP70, SNRPD1, SNTB2, SNX17, SOBP, SPAST, SPTAN1,
SRSF2, SSB, SSNA1, STAG3L4, STK38, SUZ12P1, TAS2R7, TATDN2, TBKBP1, TCL6, TCP10L3, TFAP4, TIAM1, TIMELESS, TIMM44, TLE1, TMEM50A, TMEM80, TNKS, TNP1, TNR, TNS2, TNXB, TPCN1, TRPM1,
TRRAP, TSPY1, TTC13, UBR7, USP10, USP24, USP39, UTP20, VSX1, WASF1, WDR44, XPA, YAF2, YBX2, ZBTB20, ZBTB48, ZBTB7C, ZCWPW1, ZFYVE16, ZIC4, ZMYND11, ZNF197, ZNF271P, ZNF384, ZNF446
